Set: Anethole trithione_HOP62
Species: Homo sapiens
Database: Harmonizome dataset Tahoe Therapeutics Tahoe 100M Perturbation Atlas
Description: Anethole trithione perturbation in HOP62 cell line (Tahoe Therapeutics)
Set type: drug perturbation
Association: gene-drug perturbation associations by differential expression of gene following drug perturbation
Measurement: gene expression by RNA-seq

Increased expression (100):
KCNMA1, MYH9, PLEC, HMGA2, EXT1, DST, TRIO, DCBLD2, CRIM1, SEPTIN9, BICD1, AHNAK, COL6A2, COL5A1, SIPA1L1, MYO10, ZFAND3, FNDC3B, ZBTB38, SMYD3, RASSF8, CLIC4, ACTG1, TMSB10, FLNA,
PITPNC1, MPRIP, HIVEP2, LPP, GNB1, WNK1, PRKCA, TPT1, JARID2, PMEPA1, IGF1R, HNRNPA2B1, VCL, HSPA8, GRAMD1B, PRELID2, INTS6, NAV1, NALF1, MSN, PLOD2, SAMD4A, IQGAP1, ACTN4, GLS2,
LHFPL2, ASAP1, GFPT2, ATP2B1, HNRNPU, INHBA, PABPC1, ZSWIM6, TNS1, ERC1, EEF1A1, PRKDC, SFPQ, MAP4K4, JMJD1C, LOXL2, PTPRM, SMURF2, RRBP1, DDX5, RCOR1, CD59, H1-4, MICAL2, SPTBN1,
HSPA5, ACTN1, FBXL7, AGAP1, RPL3, H1-2, CTNNA1, RAI14, PDLIM5, HIPK2, TAS2R14, CEP112, DIP2C, KLF12, WWOX, CD55, ABL2, SUPT3H, CAMTA1, DNMBP, HSP90B1, UBR4, HUWE1, EIF4G2, KPNA4

Decreased expression (100):
GAPDH, VIM, NDRG1, CDCP1, MT2A, FTL, IGF2, TIMP1, SERPINE1, IL1B, EGR1, NGLY1, IGFBP3, SPARC, VDAC1, CXCL8, UACA, P4HA1, LOC102724023, DDIT4, FAM13A, IER3, TOP2A, ANTXR2, TPM4,
FTH1, FOSL1, PRKRIP1, RPL35A, ITGB1, RNMT, ZMYND8, BHLHE41, ERO1A, RPS19, B2M, CYB5R3, KMT2E, F3, SEPTIN7, KTN1, BHLHE40, PGK1, AXL, VEGFA, SIPA1L3, SP3, LOX, SEMA4B, DEPP1,
HSP90AA1, WDR45B, BTG1, KPNB1, ENO2, RPS23, PHLDA1, ESYT2, ANTXR1, MRPS6, NAMPT, TGFBR2, RPS13, RPS20, POLR2A, NPEPPS, CHSY1, SCD, CHD1L, PTMA, NFKBIZ, IKBIP, RBM25, HSPD1, SGO2,
SLC25A37, FN1, DDX50, CALM1, RPLP1, PNISR, STC1, GGNBP2, TINAGL1, TMEM165, HMGA1, RPL36, KLF7, CD47, PAIP2, TMEM51, PRR11, SRSF11, MEF2A, POM121C, ARF4, MINDY2, AMPD3, ICAM1, DARS1
